Gene list: CPC004 HEPG2 6H-pindolol-10.0
Species: Homo sapiens
Database: Enrichr library LINCS L1000 Chem Pert
Set type: genes differentially expressed after treatment with a drug or compound
Resource: https://clue.io/

Up-regulated or higher (41):
AAK1, ABCC6, ABCC8, AICDA, AK2, AKR1C1, AKR7A3, APBB2, ATF7IP, ATP9B, ATXN7L1, B3GALT4, B4GALT1, BABAM2, BCAT1, BIRC5, CACNG4, CACTIN, CDC42BPA, CDKN1C, CEP135, CHD7, CHTOP, CLN5, DOCK6,
EIF2S1, ELSPBP1, EN1, ESR1, FMO2, GABRP, GPAA1, GTF2E2, PRY, RAE1, RBPMS, SGF29, STUB1, TMEM132A, TWF2, VIPAS39

Down-regulated or lower (16):
- BNIP3 (BCL2 interacting protein 3)
- CTNND1 (catenin delta 1)
- DCSTAMP (dendrocyte expressed seven transmembrane protein)
- DMWD (DM1 locus, WD repeat containing)
- HTR2C (5-hydroxytryptamine receptor 2C)
- HTR5A (5-hydroxytryptamine receptor 5A)
- INVS (inversin)
- ITGB5 (integrin subunit beta 5)
- ITPR1 (inositol 1,4,5-trisphosphate receptor type 1)
- KLHL9 (kelch like family member 9)
- MAGI1 (membrane associated guanylate kinase, WW and PDZ domain containing 1)
- PRPF4 (pre-mRNA splicing tri-snRNP complex factor PRPF4)
- RBKS (ribokinase)
- RNF34 (ring finger protein 34)
- TAPBPL (TAP binding protein like)
- ZNF821 (zinc finger protein 821)
